Organism: Homo sapiens
Source: Enrichr library LINCS L1000 Chem Pert Consensus Sigs
Set type: genes differentially expressed after treatment with a drug or compound
Resource: https://maayanlab.cloud/sigcom-lincs/#/Download

Up-regulated or higher (247):
STEAP3, HEPH, COMP, DACH1, MYO6, MARCKSL1, SPON1, NTRK2, TGFB1, XBP1, PLAT, KAZN, CLDN10, CCL18, SYNJ2, SORBS1, RNF167, FAM171A1, ADCY1, CAPRIN1, ENC1, YME1L1, CSGALNACT1, UBR7, EPCAM,
RAB8A, DDX3X, CDKN3, CXCL14, MAP3K5, PTP4A1, FOXC1, MET, OSBPL10, RNASET2, PCDH9, SERPINA1, PTPN3, SMC1A, LRRC17, NDUFS6, CDH17, PPM1H, MTUS1, CDH6, BOP1, MRPL19, PRKCA, PPP2R5E, EPB41L2,
LPAR6, PSD3, SYNGR3, SVIL, ABHD2, CDH1, KANK1, ZDHHC11, OLFM4, NAV2, CHD7, DLC1, TSPYL5, HNRNPA3, NNMT, IFITM2, PGGHG, F3, RNF128, CEACAM6, COL4A3, LUM, KHDRBS3, NRIP3, NR1D2,
IFITM1, MCM4, TSPAN8, PARP12, DES, IFRD2, PAK1IP1, PRKDC, SORL1, DTX4, TNS3, BCAS1, FBXO2, GPA33, MSLN, CDC42EP4, STX1A, DOCK9, GRIA2, SIRT3, MAP4K3, CD9, REG1A, UBAP2, PIPOX,
ETS2, PRRG1, KDR, ARHGEF12, RBM34, PERP, DKK3, PODXL, ARHGAP29, SPOCK2, CTNND1, SEMA5A, MICAL2, NR2F6, DDX21, CHST15, MAP7, OSBPL3, MMP12, TES, RAB15, LEPR, AGPAT5, CLDN3, BCAT1,
FGFR1, GLUL, C1QA, PRPF4, MTHFD1, PLLP, CEMIP, PTGER2, TIMM9, SLC25A32, MMP7, LAPTM4B, RBPMS, CDK2AP1, CYP51A1, ITGA6, AHNAK2, RIN2, ADGRF5, MPRIP, PON2, ELOVL2, PLXND1, DHRS2, PARD3,
TCIM, PFKP, PHKA1, TM4SF1, PDLIM3, HEY1, ZMYM2, ADAM10, NPY, MAN1C1, CCL4, CDK5RAP3, ASPN, ISG15, VPS13C, GPRC5A, MYH10, EDNRA, HSPA8, KIF5B, MYH11, HLA-DQA1, CCN2, OXTR, SCRIB,
BHLHE41, TMPRSS2, PLN, SMAD6, POSTN, NR3C1, GNA11, ABCC3, CSRP1, REG1B, CPE, NSMF, DMD, TAGLN, CHST2, WT1, SLC30A1, LTBP1, SUPV3L1, RET, JAG1, SEH1L, KIF1A, GJA1, FHL2,
SIK1, TRIM36, CP, CEACAM5, REG3A, CDR2L, ACAT2, FA2H, CLIC5, SLC34A2, NR2F1, CHI3L1, ERG, GDF15, ID4, NR4A2, UCP2, RGS5, LIMS1, CDK6, KRT20, SAMD4A, RPS6KA2, TPM2, TMEM47,
CCND2, ST6GAL1, A2M, ITPRID2, GPRC5B, RHOBTB3, PVALB, CCNB2, SYBU, LGALS3, ENG, SST, CBX3, R3HDM1, DPP4, GAREM1, LYPLA1, MID1, ARG2, LYPD1, MYO1B, GCH1

Down-regulated or lower (246):
ABHD10, ABI3BP, ACAT1, ACTR1A, ADCY7, AKR1B10, AKR7A2, ALCAM, ALDH2, ALDH3A1, ALDH9A1, ANXA6, AP2S1, APOBEC3G, AREG, ARHGEF2, ARL4C, ARMCX1, ATP10D, ATP2B4, ATP6V1D, BAD, BAG3, BANK1, BCHE,
BCL11A, BEX1, BEX3, BEX4, BTN2A2, C1S, CA12, CA2, CALML3, CAV1, CCL5, CCNA1, CCR7, CD200, CD48, CD99, CDK14, CDK5R1, CEMIP2, CES1, CFH, CITED2, CKAP4, CKB, CLCN3,
CLDND1, CLEC2B, CNPY3, CORO1A, CRABP1, CRELD1, CRELD2, CRK, CRYBG1, CSF2RA, CSTA, CTSA, CTSF, CX3CR1, CXCL1, CYB561, CYBC1, DDIT4, DDOST, DEFB1, DGKA, DKK1, DKK2, DNAJB9, EAF2,
EDN3, EDRF1, EFNB3, EGR1, EIF1AY, EMP3, ENO2, ENPP2, ERC1, ERGIC2, ERLIN1, ERP29, EVI2A, FABP4, FKBP2, FST, FXYD3, GALNT11, GALNT12, GHITM, GLA, GLIPR1, GPR18, GPR183, GPR88,
GSAP, GSTA1, GSTO1, GTPBP8, HERPUD1, HILPDA, HLA-B, HMG20B, HSPB8, IER3IP1, IFI16, IFNAR1, IGFBP2, IGFBP4, IGSF3, IL1A, IL6R, IL7R, INSM1, INTS6, ITGA4, KDM5D, KLF11, KLF4, KLHDC3,
KLK11, KLK13, KLK5, KRT13, KRT15, KYNU, LGALS8, LMO4, LTB, MAGEA12, MAGEA3, MAGEA6, MANBA, MAOA, MAOB, MEA1, MFAP2, MGST3, MLLT3, MMP9, MPHOSPH6, MRPL49, MRPS16, MX1, MXI1,
MYB, MYNN, NAP1L3, NAV3, NDN, NDRG2, NDUFB5, NDUFB8, NIT2, NR0B1, NUPR1, OLFML3, OSBPL11, OSER1, P3H2, P4HB, PALLD, PBX1, PDGFC, PENK, PFDN5, PGAM1, PIP4K2B, PITPNC1, PLAC8,
PLCL2, PLOD2, POLG2, PPBP, PPP1R1A, PRAME, PRKCQ, PRMT2, PSAP, PTGER4, PTGS2, PTHLH, RAB29, RAB33A, RARRES2, RASSF2, RGS10, RGS2, RHCG, ROGDI, RRP8, RXRA, S100A8, S100A9, SCG5,
SELENBP1, SERPINB2, SERPINE2, SFRP1, SH3BGRL, SHOX2, SLC25A28, SLC5A6, SMAGP, SMYD3, SOSTDC1, SPART, SPATS2, SPINK2, SPINK5, SPON2, SREBF1, SSX1, TAF5, TCEAL9, TEX30, TLK2, TMEM45A, TMSB15A, TMT1A,
TNFAIP8, TOMM34, TP53I3, TPBG, TPST1, TRMT112, TRMT2B, TUBA1A, TUSC3, UBE2L6, UBQLN2, UBR2, UQCR11, VAPB, VWA5A, WBP1L, WDR47, WDTC1, YPEL5, ZDHHC6, ZNF175

Gene list: Sulfachlorpyridazine
